Gene list: LJP005 BT20 3H-AZD-8330-10
Species: Homo sapiens
Database: Enrichr library LINCS L1000 Chem Pert
Set type: genes differentially expressed after treatment with a drug or compound
Resource: https://clue.io/

Up-regulated or higher (8):
ALG8, H1-2, SCD, XK, GAD1, PAK1, MSN, CFB

Down-regulated or lower (28):
MAP7, NR4A1, GATA3, IER3, TM4SF1, EMP1, IL13RA2, AREG, PHLDA2, EGR3, HLA-DQB1, DUSP4, IGF2BP3, PSPH, NR4A2, TFF1, IGFBP6, ID4, ANGPT1, AHR, NR4A3, TMSB15A, FOXG1, EGR2, UCHL1,
AGR2, PDE4B, MGP
